Organism: Homo sapiens
Source: Harmonizome dataset Tahoe Therapeutics Tahoe 100M Perturbation Atlas
Set type: drug perturbation
Association: gene-drug perturbation associations by differential expression of gene following drug perturbation
Measurement: gene expression by RNA-seq

Increased expression (100):
- SPARC (secreted protein acidic and cysteine rich)
- KCNMA1 (potassium calcium-activated channel subfamily M alpha 1)
- POLR2A (RNA polymerase II subunit A)
- SLC5A3 (solute carrier family 5 member 3)
- MDM2 (MDM2 proto-oncogene)
- FLNA (filamin A)
- EEF2 (eukaryotic translation elongation factor 2)
- SERPINE1 (serpin family E member 1)
- POTEF (POTE ankyrin domain family member F)
- NDRG1 (N-myc downstream regulated 1)
- MRPS6 (mitochondrial ribosomal protein S6)
- LOXL2 (lysyl oxidase like 2)
- EPHA4 (EPH receptor A4)
- MYH9 (myosin heavy chain 9)
- GLS2 (glutaminase 2)
- TNFRSF10B (TNF receptor superfamily member 10b)
- PLAT (plasminogen activator, tissue type)
- SQSTM1 (sequestosome 1)
- CD109 (CD109 molecule)
- PIK3C2A (phosphatidylinositol-4-phosphate 3-kinase catalytic subunit type 2 alpha)
- FAM107B (family with sequence similarity 107 member B)
- CDPF1 (cysteine rich DPF motif domain containing 1)
- PKM (pyruvate kinase M1/2)
- FGFR1 (fibroblast growth factor receptor 1)
- PALM2AKAP2 (PALM2 and AKAP2 fusion)
- ANXA4 (annexin A4)
- CYLD (CYLD lysine 63 deubiquitinase)
- EPB41L2 (erythrocyte membrane protein band 4.1 like 2)
- TNIP1 (TNFAIP3 interacting protein 1)
- SOD2 (superoxide dismutase 2)
- CTSB (cathepsin B)
- RRM2B (ribonucleotide reductase regulatory TP53 inducible subunit M2B)
- SLC22A23 (solute carrier family 22 member 23)
- SHB (SH2 domain containing adaptor protein B)
- PCBP2 (poly(rC) binding protein 2)
- P4HB (prolyl 4-hydroxylase subunit beta)
- ITSN1 (intersectin 1)
- HIP1 (huntingtin interacting protein 1)
- ABTB2 (ankyrin repeat and BTB domain containing 2)
- COL6A1 (collagen type VI alpha 1 chain)
- DPYSL2 (dihydropyrimidinase like 2)
- SLIT2 (slit guidance ligand 2)
- MTR (5-methyltetrahydrofolate-homocysteine methyltransferase)
- SEPTIN9 (septin 9)
- ANKRD33B (ankyrin repeat domain 33B)
- TENT5A (terminal nucleotidyltransferase 5A)
- CD46 (CD46 molecule)
- ARL15 (ARF like GTPase 15)
- HERC4 (HECT and RLD domain containing E3 ubiquitin protein ligase 4)
- GPHN (gephyrin)
- SLC6A6 (solute carrier family 6 member 6)
- HIVEP2 (HIVEP zinc finger 2)
- PTPRG (protein tyrosine phosphatase receptor type G)
- STC1 (stanniocalcin 1)
- ANKRD11 (ankyrin repeat domain 11)
- ERO1B (endoplasmic reticulum oxidoreductase 1 beta)
- IGFN1 (immunoglobulin like and fibronectin type III domain containing 1)
- YWHAG (tyrosine 3-monooxygenase/tryptophan 5-monooxygenase activation protein gamma)
- ITPR1 (inositol 1,4,5-trisphosphate receptor type 1)
- TIMP2 (TIMP metallopeptidase inhibitor 2)
- NFE2L1 (NFE2 like bZIP transcription factor 1)
- BBX (BBX high mobility group box domain containing)
- RAB11FIP3 (RAB11 family interacting protein 3)
- STAT3 (signal transducer and activator of transcription 3)
- FTL (ferritin light chain)
- VPS13C (vacuolar protein sorting 13 homolog C)
- PEA15 (proliferation and apoptosis adaptor protein 15)
- ADAM9 (ADAM metallopeptidase domain 9)
- AFF3 (ALF transcription elongation factor 3)
- TMEFF2 (transmembrane protein with EGF like and two follistatin like domains 2)
- DENND4A (DENN domain containing 4A)
- BNIP3L (BCL2 interacting protein 3 like)
- PDXK (pyridoxal kinase)
- POLH (DNA polymerase eta)
- LIMS1 (LIM zinc finger domain containing 1)
- CLIP2 (CAP-Gly domain containing linker protein 2)
- CCNL1 (cyclin L1)
- ZMAT3 (zinc finger matrin-type 3)
- MANBA (mannosidase beta)
- FDXR (ferredoxin reductase)
- AUTS2 (activator of transcription and developmental regulator AUTS2)
- RPS11 (ribosomal protein S11)
- COL1A2 (collagen type I alpha 2 chain)
- NSUN6 (NOP2/Sun RNA methyltransferase 6)
- UBR5 (ubiquitin protein ligase E3 component n-recognin 5)
- GDF15 (growth differentiation factor 15)
- C1D (C1D nuclear receptor corepressor)
- ARID4B (AT-rich interaction domain 4B)
- KDM5B (lysine demethylase 5B)
- FOSL1 (FOS like 1, AP-1 transcription factor subunit)
- PER1 (period circadian regulator 1)
- CTBP2 (C-terminal binding protein 2)
- DTNA (dystrobrevin alpha)
- CYB5R3 (cytochrome b5 reductase 3)
- HELZ (helicase with zinc finger)
- PBX3 (PBX homeobox 3)
- NFKB1 (nuclear factor kappa B subunit 1)
- UVRAG (UV radiation resistance associated)
- MYOF (myoferlin)
- CLU (clusterin)

Decreased expression (100):
- DCBLD2 (discoidin, CUB and LCCL domain containing 2)
- TMSB10 (thymosin beta 10)
- IGFBP3 (insulin like growth factor binding protein 3)
- MT2A (metallothionein 2A)
- HSPA5 (heat shock protein family A (Hsp70) member 5)
- AKAP12 (A-kinase anchoring protein 12)
- MAP1B (microtubule associated protein 1B)
- LOX (lysyl oxidase)
- ADAMTS6 (ADAM metallopeptidase with thrombospondin type 1 motif 6)
- NAV1 (neuron navigator 1)
- PODXL (podocalyxin like)
- GLIS3 (GLIS family zinc finger 3)
- VIM (vimentin)
- RSAD2 (radical S-adenosyl methionine domain containing 2)
- CD44 (CD44 molecule (IN blood group))
- GAPDH (glyceraldehyde-3-phosphate dehydrogenase)
- AHNAK (AHNAK nucleoprotein)
- SAMD9 (sterile alpha motif domain containing 9)
- COL8A1 (collagen type VIII alpha 1 chain)
- MARCKS (myristoylated alanine rich protein kinase C substrate)
- RIGI (RNA sensor RIG-I)
- KCNQ5 (potassium voltage-gated channel subfamily Q member 5)
- PRSS23 (serine protease 23)
- TFPI (tissue factor pathway inhibitor)
- ZC3HAV1 (zinc finger CCCH-type containing, antiviral 1)
- FN1 (fibronectin 1)
- DST (dystonin)
- STAT1 (signal transducer and activator of transcription 1)
- COL5A1 (collagen type V alpha 1 chain)
- IFIT3 (interferon induced protein with tetratricopeptide repeats 3)
- MAP4K4 (mitogen-activated protein kinase kinase kinase kinase 4)
- MT1X (metallothionein 1X)
- COL5A2 (collagen type V alpha 2 chain)
- RAI14 (retinoic acid induced 14)
- ARHGEF10 (Rho guanine nucleotide exchange factor 10)
- IFI16 (interferon gamma inducible protein 16)
- TRIO (trio Rho guanine nucleotide exchange factor)
- CACNA2D3 (calcium voltage-gated channel auxiliary subunit alpha2delta 3)
- EIF2AK2 (eukaryotic translation initiation factor 2 alpha kinase 2)
- IFIT2 (interferon induced protein with tetratricopeptide repeats 2)
- THBS2 (thrombospondin 2)
- CENPF (centromere protein F)
- ANXA2 (annexin A2)
- DLG1 (discs large MAGUK scaffold protein 1)
- PARP14 (poly(ADP-ribose) polymerase family member 14)
- ITGA2 (integrin subunit alpha 2)
- SP100 (SP100 nuclear body protein)
- IFITM1 (interferon induced transmembrane protein 1)
- EHBP1 (EH domain binding protein 1)
- SMC4 (structural maintenance of chromosomes 4)
- DIAPH3 (diaphanous related formin 3)
- LRRFIP1 (LRR binding FLII interacting protein 1)
- RRBP1 (ribosome binding protein 1)
- SMYD3 (SET and MYND domain containing 3)
- BHLHE40 (basic helix-loop-helix family member e40)
- DCLK2 (doublecortin like kinase 2)
- ABI3BP (ABI family member 3 binding protein)
- KLF7 (KLF transcription factor 7)
- MEIS2 (Meis homeobox 2)
- TMSB4X (thymosin beta 4 X-linked)
- RUNX1 (RUNX family transcription factor 1)
- DHRSX (dehydrogenase/reductase X-linked)
- UAP1 (UDP-N-acetylglucosamine pyrophosphorylase 1)
- FNDC3A (fibronectin type III domain containing 3A)
- PRELID2 (PRELI domain containing 2)
- PLSCR1 (phospholipid scramblase 1)
- HIVEP3 (HIVEP zinc finger 3)
- SH3KBP1 (SH3 domain containing kinase binding protein 1)
- VEGFC (vascular endothelial growth factor C)
- SLC8A1 (solute carrier family 8 member A1)
- ZBTB20 (zinc finger and BTB domain containing 20)
- IRF2BP2 (interferon regulatory factor 2 binding protein 2)
- BRIP1 (BRCA1 interacting DNA helicase 1)
- MX2 (MX dynamin like GTPase 2)
- NAV2 (neuron navigator 2)
- WARS1 (tryptophanyl-tRNA synthetase 1)
- NHS (NHS actin remodeling regulator)
- ZNF292 (zinc finger protein 292)
- HDAC9 (histone deacetylase 9)
- MAP4 (microtubule associated protein 4)
- IFIH1 (interferon induced with helicase C domain 1)
- S100A4 (S100 calcium binding protein A4)
- TUBB (tubulin beta class I)
- SOX9 (SRY-box transcription factor 9)
- TOP2A (DNA topoisomerase II alpha)
- ASPM (assembly factor for spindle microtubules)
- CDC42BPA (CDC42 binding protein kinase alpha)
- TAGLN2 (transgelin 2)
- SAMD9L (sterile alpha motif domain containing 9 like)
- MKI67 (marker of proliferation Ki-67)
- VCL (vinculin)
- ABL2 (ABL proto-oncogene 2, non-receptor tyrosine kinase)
- RTN4 (reticulon 4)
- B2M (beta-2-microglobulin)
- HS3ST3A1 (heparan sulfate-glucosamine 3-sulfotransferase 3A1)
- GFPT1 (glutamine--fructose-6-phosphate transaminase 1)
- ERRFI1 (ERBB receptor feedback inhibitor 1)
- ZC3H11A (zinc finger CCCH-type containing 11A)
- RBM25 (RNA binding motif protein 25)
- RAI1 (retinoic acid induced 1)

Gene set: Doxorubicin (hydrochloride)_A-172
Doxorubicin (hydrochloride) perturbation in A-172 cell line (Tahoe Therapeutics)
